Organism: Homo sapiens
Source: Harmonizome dataset LINCS L1000 CMAP Signatures of Differentially Expressed Genes for Small Molecules
Set type: small molecule perturbation
Association: gene-small molecule associations by differential expression of gene following small molecule perturbation
Measurement: gene expression by L1000 assay

Increased expression (167):
TMEM176B, PAK6, EGR1, MCUR1, TIMP3, FAM107A, GUCY1A1, HLA-DPB1, FXYD6, SERINC5, AIF1, BDH1, ALDH1A3, PTPRC, FMO2, MEIS1, WLS, PHACTR1, GLT8D2, SLC35A3, EGR2, CTSO, HLA-DQB1, BHLHE41, RBP1,
RARRES2, CCN2, SERPINF1, CCN1, BEX1, SULF1, IRF6, IFITM3, MME, CCL8, WFDC2, CFI, C1orf54, DENND2D, FHL1, TDO2, HLA-DPA1, CPE, HLA-DQA1, LY96, LAPTM5, CD74, LCN2, SLC25A14, WASF3,
CCL5, IFIT1, STAP2, IFITM1, HLA-DMA, TMSB15A, MEF2C, ADH1B, COL11A1, CILP, EPCAM, JAM2, ATF3, MYLK, GM2A, SPON1, COL1A2, SOX17, ISG15, CADM1, HDAC9, SPINT1, SORT1, PLVAP, TCF4,
PLTP, LEF1, SPARCL1, ASPN, XIST, ECM1, TWIST1, IGFBP7, GPNMB, ESR1, COLEC12, FGL2, ADIRF, CYP2J2, GADD45B, GPM6A, SFRP4, ANOS1, SELE, FAP, THBS2, PDIA3, LAMP3, CTSK, TMEM231,
SCG5, RGS5, TMEM176A, FOLR1, STC1, LCP2, FABP4, FBP1, MXRA5, IDO1, SOD2, ADD3, LDB2, PSPH, CCL4, MT1E, IL1B, ENPP2, PTGS1, FLT1, MT1F, TPP1, ANO1, PLAT, PRKAR2B,
PLXDC1, GPER1, IL13RA2, CFB, RSAD2, IFI6, TMOD1, APBB2, FOS, 1060P11.3, DKK3, CHI3L1, ITGA4, ACKR3, RGS16, AQP1, CXCR4, ATM, MATN2, EFNB2, IL1A, PLAU, RAMP1, TMEM47, INHBA,
LRRC17, H1-2, EGFL6, THY1, MMP9, ECM2, CPVL, STON1, RGS10, PECAM1, SCD5, CXCL10, A2M, VNN1, FOSB, DDR2, C3

Decreased expression (80):
ADGRG2, AKR1B10, AKR1C1, AKR1C2, AKR1C3, ALDH3A1, AQP3, ARNT2, ASCC3, ATP1B1, AURKA, AUTS2, BTG1, CA12, CCNA2, CCNB2, CEACAM6, CXCL14, DDX3Y, DKK1, DNAJB1, EIF1AY, EPS8, FABP5, FAM13A,
FBL, GLOD4, GPX2, GRWD1, HMGCS1, HMOX1, HPGD, HSPA1A, HSPA8, HSPH1, IGF1R, IGFBP4, IL1R2, IMPA2, KIF23, KRT15, KRT7, LASP1, LTF, MALL, MED1, MRPS2, MTCL1, MYBPC1, MYO10,
NQO1, PAPSS2, PBK, PCNA, PDE4B, PDE4D, PFKP, PIP4K2B, PKM, PLK1, PPFIBP2, PPP3CA, PRKCA, PSMD11, RACGAP1, RAE1, RGS2, RNPS1, S100P, SACS, SFN, SMC4, TIMM9, TM4SF1, TMEM97,
TOMM70, TSKU, UBE2C, UGDH, YBX3

Gene set: BRD-K92571446_WZ-3105_A549_24_h_10_um
